# CPC013 SKB 24H-BRD-K55536701-10.0

Organism: Homo sapiens
Source: Enrichr library LINCS L1000 Chem Pert
Set type: genes differentially expressed after treatment with a drug or compound
Resource: https://clue.io/

Up-regulated or higher (43):
ACOX1 AIRIM AKR1C1 ALDOA APOC4 APOE APOOL ARHGEF6 ARIH1 ASB6 ASF1B ASGR2 ATXN2L AVIL B4GALNT1 BCLAF1 CACYBP CASKIN2 CDK13 CHI3L1 CLEC1B CLEC2B DHRS7 DNASE1L2 DPT
DYRK2 EPRS1 FGFR2 FMO3 FYN GABRA4 GALNT3 GART GCAT GGT1 GGTLC1 GP9 HRAS IL1A QPCTL SLC39A4 STK10 TCF12

Down-regulated or lower (27):
- ACAA2 (acetyl-CoA acyltransferase 2)
- ADAM17 (ADAM metallopeptidase domain 17)
- ADRA1A (adrenoceptor alpha 1A)
- AKR1C3 (aldo-keto reductase family 1 member C3)
- AKT1 (AKT serine/threonine kinase 1)
- BAD (BCL2 associated agonist of cell death)
- BCKDHB (branched chain keto acid dehydrogenase E1 subunit beta)
- BLMH (bleomycin hydrolase)
- CACNA1I (calcium voltage-gated channel subunit alpha1 I)
- CDKN2D (cyclin dependent kinase inhibitor 2D)
- COPS8 (COP9 signalosome subunit 8)
- COPZ1 (coat protein complex I subunit zeta 1)
- CTRB2 (chymotrypsinogen B2)
- DTNA (dystrobrevin alpha)
- DYNC1LI2 (dynein cytoplasmic 1 light intermediate chain 2)
- ETF1 (eukaryotic translation termination factor 1)
- HAVCR1 (hepatitis A virus cellular receptor 1)
- IDH3G (isocitrate dehydrogenase (NAD(+)) 3 non-catalytic subunit gamma)
- IL16 (interleukin 16)
- INTS9 (integrator complex subunit 9)
- LDLRAP1 (low density lipoprotein receptor adaptor protein 1)
- PHKA1 (phosphorylase kinase regulatory subunit alpha 1)
- POP4 (POP4 ribonuclease P/MRP subunit)
- TEAD3 (TEA domain transcription factor 3)
- TMEM132A (transmembrane protein 132A)
- TP53AIP1 (tumor protein p53 regulated apoptosis inducing protein 1)
- WASHC3 (WASH complex subunit 3)
